Sulfatinib_NCI-H2122
Homo sapiens, Harmonizome dataset Tahoe Therapeutics Tahoe 100M Perturbation Atlas

Sulfatinib perturbation in NCI-H2122 cell line (Tahoe Therapeutics)

Set type: drug perturbation
Association: gene-drug perturbation associations by differential expression of gene following drug perturbation
Measurement: gene expression by RNA-seq

Increased expression (100):
NDRG1 LAMB3 FBXL13 IGFBP3 KYNU FNDC3B ELL2 UBC ATP2C2 TTC3 KRT17 ASPH SDC4 CATSPERB UBA6 MDM2 ITGA2 MCL1 SAMD4A EZR PDE4D BHLHE40 HSP90AA1 GAPDH CD109
FMNL2 ERRFI1 ATP2B1 NAMPT LRBA FTH1 USP3 RBM39 ADAM17 FRY GSK3B ITGB1 MYO1E HELZ ERBIN S100A9 TXNRD1 LRPPRC GPRC5A MYOF P4HA1 ESYT2 STC1 TSC22D2 IQGAP1
RICTOR SMURF1 NABP1 SOD2 INPP4B RRM2 FLNB HOOK2 TNFRSF10B TPR ANXA2 BACE2 UBR5 SMAD3 TEAD1 CANX LRP1B FOXO3 USP53 MATR3 DOCK4 PTBP3 ARIH1 TC2N DSCAM
SERPINE1 KCNMA1 PABPC1 ERO1A RAB7A PPP2R2A AKAP9 SBF2 MXD1 BZW1 ADAM9 SIPA1L1 COG5 BNIP3L RNF24 SRRM2 PDIA3 PHLDA1 FMN1 KDM5B MAP3K2 MYH9 TAX1BP1 ZC3H11A SPARC

Decreased expression (100):
- VIM (vimentin)
- PTMA (prothymosin alpha)
- NKD1 (NKD inhibitor of Wnt signaling pathway 1)
- HLA-B (major histocompatibility complex, class I, B)
- RPS6 (ribosomal protein S6)
- PITPNC1 (phosphatidylinositol transfer protein cytoplasmic 1)
- NALF1 (NALCN channel auxiliary factor 1)
- WSB1 (WD repeat and SOCS box containing 1)
- RPLP1 (ribosomal protein lateral stalk subunit P1)
- ZEB1 (zinc finger E-box binding homeobox 1)
- AK1 (adenylate kinase 1)
- IGF2 (insulin like growth factor 2)
- NUP98 (nucleoporin 98 and 96 precursor)
- MED13L (mediator complex subunit 13L)
- RPS8 (ribosomal protein S8)
- RPLP2 (ribosomal protein lateral stalk subunit P2)
- NSRP1 (nuclear speckle splicing regulatory protein 1)
- PGK1 (phosphoglycerate kinase 1)
- FAT1 (FAT atypical cadherin 1)
- ZFAND3 (zinc finger AN1-type containing 3)
- TMSB10 (thymosin beta 10)
- RPS11 (ribosomal protein S11)
- ZNF638 (zinc finger protein 638)
- RBM25 (RNA binding motif protein 25)
- GNAQ (G protein subunit alpha q)
- MAML2 (mastermind like transcriptional coactivator 2)
- CNKSR3 (CNKSR family member 3)
- TPT1 (tumor protein, translationally-controlled 1)
- STAU1 (staufen double-stranded RNA binding protein 1)
- EIF1 (eukaryotic translation initiation factor 1)
- GOLGA2 (golgin A2)
- LRCH3 (leucine rich repeats and calponin homology domain containing 3)
- DENND1A (DENN domain containing 1A)
- RPL15 (ribosomal protein L15)
- CALR (calreticulin)
- SMYD3 (SET and MYND domain containing 3)
- RPL19 (ribosomal protein L19)
- SEPTIN7 (septin 7)
- RPS19 (ribosomal protein S19)
- ATP8B1 (ATPase phospholipid transporting 8B1)
- RPS6KA3 (ribosomal protein S6 kinase A3)
- B2M (beta-2-microglobulin)
- RPS21 (ribosomal protein S21)
- H1-0 (H1.0 linker histone)
- RPS27A (ribosomal protein S27a)
- RPS12 (ribosomal protein S12)
- RPL11 (ribosomal protein L11)
- RPS25 (ribosomal protein S25)
- RPL35A (ribosomal protein L35a)
- DNAJC5 (DnaJ heat shock protein family (Hsp40) member C5)
- STAT3 (signal transducer and activator of transcription 3)
- SRPK2 (SRSF protein kinase 2)
- AGO3 (argonaute RISC catalytic component 3)
- HMGB1 (high mobility group box 1)
- ZNF292 (zinc finger protein 292)
- RPL7 (ribosomal protein L7)
- MSI2 (musashi RNA binding protein 2)
- HNRNPU (heterogeneous nuclear ribonucleoprotein U)
- GOLGB1 (golgin B1)
- STAT1 (signal transducer and activator of transcription 1)
- PDE10A (phosphodiesterase 10A)
- EGFR (epidermal growth factor receptor)
- ANKRD10 (ankyrin repeat domain 10)
- TRIO (trio Rho guanine nucleotide exchange factor)
- TMEM263 (transmembrane protein 263)
- SPATS2 (spermatogenesis associated serine rich 2)
- ROBO2 (roundabout guidance receptor 2)
- USP33 (ubiquitin specific peptidase 33)
- HIPK2 (homeodomain interacting protein kinase 2)
- OSBPL8 (oxysterol binding protein like 8)
- MYCBP2 (MYC binding protein 2)
- NCKAP1 (NCK associated protein 1)
- IFI6 (interferon alpha inducible protein 6)
- SLC38A1 (solute carrier family 38 member 1)
- MAP7 (microtubule associated protein 7)
- RPS17 (ribosomal protein S17)
- SDK1 (sidekick cell adhesion molecule 1)
- SLC38A2 (solute carrier family 38 member 2)
- RPL9 (ribosomal protein L9)
- RPL8 (ribosomal protein L8)
- IMMP2L (inner mitochondrial membrane peptidase subunit 2)
- HNRNPA2B1 (heterogeneous nuclear ribonucleoprotein A2/B1)
- INSIG1 (insulin induced gene 1)
- IGF2BP3 (insulin like growth factor 2 mRNA binding protein 3)
- LSM14A (LSM14A mRNA processing body assembly factor)
- HNRNPUL2 (heterogeneous nuclear ribonucleoprotein U like 2)
- HSPD1 (heat shock protein family D (Hsp60) member 1)
- RPS13 (ribosomal protein S13)
- RPL31 (ribosomal protein L31)
- MAP1B (microtubule associated protein 1B)
- NAV2 (neuron navigator 2)
- RLF (RLF zinc finger)
- NRG1 (neuregulin 1)
- NACA (nascent polypeptide associated complex subunit alpha)
- RPL38 (ribosomal protein L38)
- SF3B2 (splicing factor 3b subunit 2)
- STAU2 (staufen double-stranded RNA binding protein 2)
- KDM4B (lysine demethylase 4B)
- PDPK1 (3-phosphoinositide dependent protein kinase 1)
- PALM2AKAP2 (PALM2 and AKAP2 fusion)
